CPC007 MCF7 6H-ncgc00188740-01-10.0
Homo sapiens, Enrichr library LINCS L1000 Chem Pert

Set type: genes differentially expressed after treatment with a drug or compound
Resource: https://clue.io/

Up-regulated or higher (68):
EI24, GTF2E2, HDGFL3, MELK, JPT2, ACRV1, CEP135, DICER1, C11orf71, BMP10, P4HA2, HSP90B1, PRCP, CA4, APBA1, ASRGL1, BHLHE40, BNC2, CD244, TMED10, LOXL1, SPEN, BTN2A2, ARIH1, EDEM3,
EEF1D, IGHM, REG1CP, TLCD3A, CCL25, HGD, APC2, C1orf35, DMWD, BCL2L14, HNF4G, CACNA1I, UBE2C, BAP1, BOP1, BRCA2, TIMELESS, B9D2, ARL6IP1, KNL1, EPB41L1, CD44, FBL, CD40, HSPH1,
UBQLN2, EPOR, VPS26C, ELAVL1, FN1, CCDC59, CCR9, DNAJC22, DAZAP2, AP2S1, NOTCH1, PTK2B, ASGR2, TRIM13, ADH5, CREBL2, ZNF586, APOA1

Down-regulated or lower (30):
- ACBD3 (acyl-CoA binding domain containing 3)
- ALDOC (aldolase, fructose-bisphosphate C)
- ASMT (acetylserotonin O-methyltransferase)
- ATP2A3 (ATPase sarcoplasmic/endoplasmic reticulum Ca2+ transporting 3)
- BTBD7 (BTB domain containing 7)
- BTN3A3 (butyrophilin subfamily 3 member A3)
- CCDC40 (coiled-coil domain 40 molecular ruler complex subunit)
- CCNC (cyclin C)
- CD3G (CD3 gamma subunit of T-cell receptor complex)
- CNNM3 (cyclin and CBS domain divalent metal cation transport mediator 3)
- DENR (density regulated re-initiation and release factor)
- DSP (desmoplakin)
- DYRK1B (dual specificity tyrosine phosphorylation regulated kinase 1B)
- ELK4 (ETS transcription factor ELK4)
- EPHX2 (epoxide hydrolase 2)
- FBXO11 (F-box protein 11)
- FMO2 (flavin containing dimethylaniline monoxygenase 2)
- GNPAT (glyceronephosphate O-acyltransferase)
- IPO13 (importin 13)
- ITSN1 (intersectin 1)
- MTMR4 (myotubularin related protein 4)
- PMS2P3 (PMS1 homolog 2, mismatch repair system component pseudogene 3)
- PPP1R12B (protein phosphatase 1 regulatory subunit 12B)
- PTPA (protein phosphatase 2 phosphatase activator)
- SPAG7 (sperm associated antigen 7)
- SYNRG (synergin gamma)
- TAF6 (TATA-box binding protein associated factor 6)
- TG (thyroglobulin)
- UBR5 (ubiquitin protein ligase E3 component n-recognin 5)
- UGDH (UDP-glucose 6-dehydrogenase)
